Gene list: GSE125856 EpicardvsMediastinal Hs Adipose
Species: Homo sapiens
Database: Enrichr library Diabetes Perturbations GEO 2022
Study: GSE125856
Set type: genes differentially expressed in disease samples or models against controls
Resource: https://appyters.maayanlab.cloud/#/Gene_Expression_T2D_Signatures

Down-regulated or lower (214):
CNTN4, DEFA4, LMOD1, SAA2-SAA4, HOXC12, KRT79, WNT2, ACTA2, MFAP5, HOXA3, MAPK4, PRRX2, PCDH7, HOXA9, CCDC3, GAP43, SCN4A, LCN2, OCA2, DEFA1, IRX2, ACTC1, KRT14, KCND2, WNT11,
SLC4A11, DAB1, HOXA7, ADGRL3, PROKR1, CSN1S1, CRYM, NMNAT2, HSPB3, FABP3, PPP1R14A, SLC27A2, MSTN, PRG2, ABCC8, PPP1R1B, TMEM35A, SIX6, TNNT3, HOXC13, HBA1, KRT1, DMRT3, DCAF12L1, CXXC4,
EN1, DSG4, PNCK, CLEC2L, MYO18B, HOXA2, NPAS4, USH1C, ACTG2, PAX9, PITX2, BMP7, HOXD8, FGF16, LGR5, PF4, PTCHD1, AZU1, KCNB2, MMP8, WNK2, SSX2B, MAB21L1, NPTX1, ASPNAT,
PKP3, DMRT2, OTC, DKK2, ITGA8, HBM, NNAT, HOXC5, HOXC6, KCNMA1, NECAB2, OLFM4, PRKCG, KLF14, PDZRN4, SPATA22, SPX, CRHBP, WSCD2, RBM24, HOXB5, DEFA1B, LRP1B, CAMP, HSD17B13,
DLX5, HOXA11, HOXC11, PTHLH, CLCN1, SLN, CAPN6, GPC6, GDF10, TAGLN, HBA2, HOXC10, HOXA5, SIX1, CD5L, ITIH3, FOXE1, SGCZ, CRABP2, HOXB9, SAA4, RORB, DES, PCP4L1, HOXA1,
HBB, CNTN1, MYH11, COL4A6, PI16, DEFA3, SKA3, TRIM10, MPO, DNAJC5G, DACT2, KLF1, PI15, HOXA4, ARPP21, SPSB4, MUSTN1, HOXC9, IRF6, MYOCD, SKAP2, IFNA2, GSC, IRX1, PRUNE2,
AHSP, PTGS2, ALAS2, EDIL3, NTS, PLGLB2, PRG3, XG, KCNH2, HOXC4, HOXA6, LMX1A, POPDC3, GRHL1, HOXB8, MYL4, APOB, CXCL14, DNTT, HOXB7, SFRP4, HOXA10, KRT16, KRT17, ASB2,
C1QTNF3, NCS1, SELE, CENPW, ADCY8, CADM2, ISM1, JPH2, HEPACAM2, PAPPA2, FAT3, PLN, SPRR2F, HOXB6, UBL4B, MATN4, OSR2, PPBP, HHATL, GATA1, NPY1R, CNN1, WFDC13, RERGL, SFRP2,
ALX1, MYO3A, HOXC8, HBD, HMCN2, BRINP3, RNASE3, VSTM2L, PRTN3, RTN1, GOLGA8T, NPY5R, ATP2B2, LRP4
